Set: (-)-atenolol-5325
Species: Homo sapiens
Database: Harmonizome dataset CMAP Signatures of Differentially Expressed Genes for Small Molecules
Set type: small molecule perturbation
Association: gene-small molecule associations by differential expression of gene following small molecule perturbation
Measurement: gene expression by microarray

Increased expression (99):
- ACTG2 (actin gamma 2, smooth muscle)
- ADAM8 (ADAM metallopeptidase domain 8)
- ADAMTS5 (ADAM metallopeptidase with thrombospondin type 1 motif 5)
- AMFR (autocrine motility factor receptor)
- APC (APC regulator of Wnt signaling pathway)
- APLP2 (amyloid beta precursor like protein 2)
- ARFRP1 (ARF related protein 1)
- ARHGAP17 (Rho GTPase activating protein 17)
- ARHGAP26 (Rho GTPase activating protein 26)
- ARL2BP (ARF like GTPase 2 binding protein)
- B4GALT7 (beta-1,4-galactosyltransferase 7)
- BAZ1B (bromodomain adjacent to zinc finger domain 1B)
- BAZ2A (bromodomain adjacent to zinc finger domain 2A)
- BMP4 (bone morphogenetic protein 4)
- BTBD7 (BTB domain containing 7)
- CACNB3 (calcium voltage-gated channel auxiliary subunit beta 3)
- CCDC69 (coiled-coil domain containing 69)
- CDKL3 (cyclin dependent kinase like 3)
- CDKN2C (cyclin dependent kinase inhibitor 2C)
- CEACAM6 (CEA cell adhesion molecule 6)
- CPTP (ceramide-1-phosphate transfer protein)
- DHX35 (DEAH-box helicase 35)
- DLC1 (DLC1 Rho GTPase activating protein)
- DSCAM (DS cell adhesion molecule)
- DSPP (dentin sialophosphoprotein)
- DTNA (dystrobrevin alpha)
- EDAR (ectodysplasin A receptor)
- FBXO31 (F-box protein 31)
- FBXO38 (F-box protein 38)
- FLJ11292
- FMOD (fibromodulin)
- FNDC3A (fibronectin type III domain containing 3A)
- FRS2 (fibroblast growth factor receptor substrate 2)
- FSCN1 (fascin actin-bundling protein 1)
- GABBR2 (gamma-aminobutyric acid type B receptor subunit 2)
- GABRB2 (gamma-aminobutyric acid type A receptor subunit beta2)
- GSTM1 (glutathione S-transferase mu 1)
- H2AC14 (H2A clustered histone 14)
- HFE (homeostatic iron regulator)
- HNRNPU (heterogeneous nuclear ribonucleoprotein U)
- HSF2 (heat shock transcription factor 2)
- IDI2-AS1 (IDI2 antisense RNA 1)
- IFT38 (intraflagellar transport 38)
- ITSN1 (intersectin 1)
- KATNB1 (katanin regulatory subunit B1)
- KCNJ3 (potassium inwardly rectifying channel subfamily J member 3)
- MAPK11 (mitogen-activated protein kinase 11)
- MBOAT2 (membrane bound glycerophospholipid O-acyltransferase 2)
- MDM4 (MDM4 regulator of p53)
- MECP2 (methyl-CpG binding protein 2)
- MINDY3 (MINDY lysine 48 deubiquitinase 3)
- MPPE1 (metallophosphoesterase 1)
- MTRF1L (mitochondrial translation release factor 1 like)
- MZF1 (myeloid zinc finger 1)
- N4BP1 (NEDD4 binding protein 1)
- NEK1 (NIMA related kinase 1)
- NFYA (nuclear transcription factor Y subunit alpha)
- NIPAL2 (NIPA like domain containing 2)
- NOTCH2 (notch receptor 2)
- NUDT4 (nudix hydrolase 4)
- ORAI2 (ORAI calcium release-activated calcium modulator 2)
- OSMR (oncostatin M receptor)
- PDCD2 (programmed cell death 2)
- PDE4DIP (phosphodiesterase 4D interacting protein)
- PDE8B (phosphodiesterase 8B)
- PIGC (phosphatidylinositol glycan anchor biosynthesis class C)
- PIGL (phosphatidylinositol glycan anchor biosynthesis class L)
- PLA2G10 (phospholipase A2 group X)
- PLCB1 (phospholipase C beta 1)
- PMS2P3 (PMS1 homolog 2, mismatch repair system component pseudogene 3)
- POFUT1 (protein O-fucosyltransferase 1)
- RAB11B (RAB11B, member RAS oncogene family)
- RAB6A (RAB6A, member RAS oncogene family)
- RALGPS1 (Ral GEF with PH domain and SH3 binding motif 1)
- S100A7 (S100 calcium binding protein A7)
- S100A9 (S100 calcium binding protein A9)
- SCGB2A2 (secretoglobin family 2A member 2)
- SDHD (succinate dehydrogenase complex subunit D)
- SEC14L1 (SEC14 like lipid binding 1)
- SH3BP2 (SH3 domain binding protein 2)
- SHPK (sedoheptulokinase)
- SLC23A2 (solute carrier family 23 member 2)
- SLC35A2 (solute carrier family 35 member A2)
- SMARCD1 (SWI/SNF related BAF chromatin remodeling complex subunit D1)
- SMURF1 (SMAD specific E3 ubiquitin protein ligase 1)
- SSH1 (slingshot protein phosphatase 1)
- TENT5C (terminal nucleotidyltransferase 5C)
- TIMM8A (translocase of inner mitochondrial membrane 8A)
- TMOD1 (tropomodulin 1)
- TRAK1 (trafficking kinesin protein 1)
- TRBC1 (T cell receptor beta constant 1)
- TTC33 (tetratricopeptide repeat domain 33)
- TUSC2 (tumor suppressor 2, mitochondrial calcium regulator)
- UPF1 (UPF1 RNA helicase and ATPase)
- ZBED4 (zinc finger BED-type containing 4)
- ZCCHC24 (zinc finger CCHC-type containing 24)
- ZNF24 (zinc finger protein 24)
- ZNF350 (zinc finger protein 350)
- ZNF750 (zinc finger protein 750)

Decreased expression (98):
AAAS, ABLIM3, ACADSB, AHDC1, AKAP12, ANXA2P3, ARHGEF3, ATAD3A, B4GALT2, BBS10, BPHL, C21orf91, CAPN15, CASD1, CCDC121, CCDC186, CDK20, CHST11, CNGB3, CRELD1, DDX54, DOCK1, EFNA3, ENTPD5, ETAA1,
EYA2, FAM53B, FBXW12, GBF1, GLS2, GPRASP3, HOXC13, IFI6, KLF11, KMT5A, LYPLA2P1, LZTR1, MAP3K2, MBTPS2, MFSD11, MGC12488, MRNIP, MTMR6, MVD, MVP, NAB2, NBEAL2, NDE1, NPY1R, NPY5R,
NRBF2, PACS1, PHACTR4, PLCG2, PLEKHB1, PPAN, PPP1R3C, PRODH, PRPH, PTPN9, PUS7L, PYCR3, QDPR, RAB33B, RFNG, RIC8B, RIPK1, RWDD2A, SAV1, SEMA4A, SGK1, SIRT2, SLC22A4, SLC27A6, SLC67A1,
SOX3, SPINK4, SUPT3H, SUV39H2, TCTN1, TESK1, THBS3, THNSL1, TMEM254, TPST2, TTBK2, TUBA3C, UBQLN4, VGF, WARS2, WDR4, ZFAND3, ZFTA, ZNF14, ZNF227, ZNF692, ZNF721, ZNF767P
